# ERK5-IN-2_AN3 CA

Organism: Homo sapiens
Source: Harmonizome dataset Tahoe Therapeutics Tahoe 100M Perturbation Atlas
Set type: drug perturbation
Association: gene-drug perturbation associations by differential expression of gene following drug perturbation
Measurement: gene expression by RNA-seq

ERK5-IN-2 perturbation in AN3 CA cell line (Tahoe Therapeutics)

Increased expression (100):
HSP90AB1 PDE4D EEF2 VEGFA HNRNPA2B1 FGFR1 TMSB4X EIF3A NPM1 TOP2B FBXL7 BTAF1 USP9X TNS3 GSE1 HNRNPU EEF1A1 HIVEP2 TRIO MSRB3 PPP1R15A ZNF608 HSPA8 MACF1 BCOR
EIF4H SPTBN1 TSHZ2 DYNC1H1 DST PDE4B BTBD3 CALR SAMD4A CUBN BOC PRELID2 RAD51B RPS18 EGFR OGA BBS9 CTNNA1 NAP1L1 DNAJC5 VPS13B PRRC2A ANKS1B ATRNL1 KIF5B
AKAP13 SPTAN1 SRRM2 FAM13A DLG1 MATR3 MYOF ITPR2 RFX3 CTBP2 FTH1 SOD2 GALNT18 PHF3 EZR SEMA6A HSP90B1 SF3B1 ARFGEF1 ARHGAP21 TIAM2 CRIM1 EHBP1 GPATCH2L DSCAM
ZC3HAV1 PBX3 HNRNPA1 SAFB FGFR2 GIGYF2 MYH10 ASAP1 CEP290 MKI67 PCBP2 EWSR1 XRN1 NSD3 RTN4 SHROOM3 ARB2A STXBP5 NFAT5 TBC1D9B ZNF516 PCM1 AGAP1 PDK4 LAMC1

Decreased expression (100):
VIM, GAPDH, PRKG1, MGP, CADM2, MEST, TMSB10, RPS6, RPL34, RPL35A, RPS23, RPS24, B3GALT1, MT2A, PABPC1, PTMA, RPLP0, RPS8, RPLP1, S100A9, RPS21, RPLP2, RPS19, RPL11, RACK1,
HMGA1, RPL12, RPS13, ACTG1, RPS11, RPS14, WSB1, FTL, QKI, RPS5, SOX4, JMJD1C, DEK, FOXC1, RPL27A, RPL28, RPS15, RBM25, RPL36, KHDRBS1, RPL30, POTEF, RPL31, RPS16, NFIA,
RPL19, CBX3, ATP5F1B, TPT1, RAB7A, ZFP36L1, HSPB1, RPL37, GBE1, RPL32, RPL8, NFIB, NCOA1, RPL7A, RBPJ, TIMP1, RPL15, RPL23, PFN1, CCNI, EIF4A1, SMC3, KMT2E, MKLN1, DCAF7,
NAA15, UQCRB, RPL7, PSMA7, SREK1, RPL37A, VEZT, HMGB1, RPS25, CALD1, SRPK2, BRD4, CHCHD2, RPS29, COXFA4, PDGFC, S100A6, PSMA1, SLC38A2, MTHFD1L, TBCA, RPL35, COL1A2, RPS27A, SPRY1
